Organism: Homo sapiens
Source: Harmonizome dataset Sci-Plex Drug Perturbation Signatures
Set type: drug perturbation
Association: gene-drug perturbation associations by differential expression of gene following drug perturbation
Measurement: gene expression by RNA-seq

Increased expression (500):
KRT8 FTL ALDH3A1 HSP90AA1 KRT81 KDELR1 EIF4G3 RPLP1 GAPDH AKR1C3 GNPDA1 SCD PKM ACTN4 RAB10 RBFOX3 PLEC CLU IMMP2L MAP1B ITGB1 FLNA TPI1 AKR1C2 MPG
TPM3 HSP90AB1 GLIS3 DNAJC5 MUSK HNRNPU PABPC1 FLNB RBM47 S100A10 CENPF ARID4B MAP4 PRRC2C TLN1 RPS11 KRT18 DOCK10 FTH1 CENPP IPO9 NQO1 TPM4 EIF4G1 KPNB1
RPS2 MBNL1 PRDX1 GPX2 TUBB ZC3HAV1 ABCC1 MEGF9 MYO19 HSPA5 VPS13B PPIB SLC25A13 THADA RPL23 TNS3 SLC7A5 DST SLC38A1 PFN1 NCAPD2 EFTUD2 HSPH1 YWHAE TM4SF1
DSTN TMBIM6 NRCAM AGO3 PCYOX1 UBL4A NRP1 POTEF TBC1D5 MAP7 SMC4 BRD3 CMIP EYA4 CEACAM6 EZR TCP1 GPHN CCND3 RPL19 CD151 NOP56 OSBPL10 SFT2D2 AKR1B10
CADM1 EHMT1 TPR HECW1 IPO7 JAK1 LARP1 PELP1 ZC3H13 CEP350 DCTN4 ANKRD28 DCBLD2 RPS14 BIRC6 CD44 CHCHD3 CASK DDX56 YBX1 SKP1 TCERG1 RPS3 SYNGR2 CALM1
MGST1 DNMT1 UBE2H PLD5 MRTFB EEF1D METTL15 PLS1 AREG XPC SPC25 S100A6 RAD51B ABLIM1 RPSA DTL LSM14A CA12 ASAP1 PBX1 APLP2 UBE2G2 SEPTIN7 ATP13A3 MCM4
CCT3 SETD3 MIB1 RPL37A RPH3AL APMAP MRPL13 PLCH1 PCM1 DHX9 TPD52 KIF20B MTPN KIF14 HDGF TUT7 POLR2L UBP1 GABRB3 CKAP4 REPS1 DLG1 TXNRD1 IGF2BP1 SCARB2
ACTG1 ZBTB20 KIF2A PHGDH CTSB BPTF TYW1 RBL1 HELLS ATP6V0D1 NSMAF SRC EXOC4 ILF2 CDCA2 SPIDR GSTCD ACACA PRKX DIAPH1 YWHAG CGGBP1 MUC5AC ECT2 RTN4
BRIP1 VPS72 LRP6 BRI3BP DCAF1 PTP4A2 ZNF618 PIGO SERBP1 LSM5 EPB41L1 ZNF281 SETX MBD4 AP1M2 PTGS2 AKR1C1 NIPBL YIPF4 TGFBR3 BASP1 WDR62 ADAM10 GTF2I RPS9
NCBP1 STIP1 EIF4A3 PDSS2 ATL2 CBX5 CKAP5 WDR45 CHD4 CPLANE1 RPS7 ENO1 PRKCE RBBP8 HMGA1 UQCC1 CCDC68 CELF1 KIAA0232 FGFR1 XPO1 POLDIP3 MEF2D SRP72 BLZF1
EEF1B2 PHF14 DNAJC7 AHNAK2 ERH EIF1AX PPP1R9A TM7SF3 PARP4 STX1A ADAM9 WDR83OS XYLB OPA3 CEBPZ PLXNA2 CNDP2 GSE1 RPL37 BNIP2 SPTAN1 TRERF1 TFPI2 SOCS5 CCDC138
LIMD1 EPB41L4A ECPAS IGF2BP3 NOL10 PTPN21 SSR3 PCNX1 GDI2 DCTN2 DNAJC1 ACER3 LRIG1 NXN PEAK1 ADD1 MTOR QARS1 ANO6 DTD1 NUP210 PBRM1 HJURP FUCA2 ANKLE2
BCL9L FARP1 PALB2 NAA35 PRPSAP2 HIBADH MYO5A CANX NEIL3 FLOT2 SLC5A6 YLPM1 ENOX2 AATF STRBP SNAP29 MEIS2 TIMM50 FANCL SRGN DLGAP5 HIF1A MYO1B DTNB CCDC18
CHLSN NCLN RCL1 PLEKHA6 MGAT5 DIP2B ITFG1 TTC17 RAB3GAP1 PARP1 VCP SSRP1 CCDC137 RAI1 ACTN1 CTSD SOCS6 DSPP HMGA2 CEP85 IPO5 SMC3 ARL6IP1 VPS53 CADM2
HKDC1 BDP1 MED29 DNAJB14 CAV2 PHKA1 TTC19 FADS2 RHBDL2 FBL LMNA TMPRSS4 FRMD5 JADE1 CDKL5 GULP1 CENPE RBPJ PIP4K2A MPZL1 INPP4A TFG CPEB2 MCM7 CCT6A
IL6ST PANK3 INSL4 SLCO3A1 RTN4RL2 PRKDC KDM5A LAMP1 ESF1 APBA2 ETS2 YWHAQ E2F3 CERS6 RAB34 C21orf58 METTL2A SMC1A TLE1 CPT1A PPP2R5E AFAP1 EEF2 MICAL2 DOCK1
SLC45A4 CDC42EP4 UBN1 CELSR1 MRE11 HSP90B1 PPP4R3A KANK2 GCNT3 CARS1 GCFC2 HSPG2 BAZ1A MYDGF GCLM RPL5 EIPR1 HSPA4 POLDIP2 RAB11FIP1 NIN CEP89 PCED1B DNAJA1 TRAM1
RPL7 PCBD1 PDCD6IP UPF2 TK1 ZSCAN5A SKA2 PTMA FKBP14 MIX23 CACUL1 EPAS1 ZNF37A NOL8 RAB7A LDLR PPFIA1 CD2AP SYNRG FXYD5 EPS8L2 LONP2 MELTF DNPEP PNISR
PARP14 TAMM41 SPG7 NSRP1 USP12 EMC10 EIF5AL1 ZNF562 H3-3B RPL39 USP49 PDCD11 OSBPL1A ALDH3B1 GIPC1 CLTC RPN1 KLF13 RPL32 NUDCD3 KRT7 NACC2 ALDH7A1 MSRB3 NIPSNAP1
RHEB TNKS2 ANKFY1 VTI1A PDZD2 PUM3 ANKRD12 PIR SF3B4 CBR4 GTSE1 ANP32A GALNT10 PKP4 TMTC3 KIF21A TESC AHCTF1 ASAH1 ARHGDIA SLC35F3 ATP6V0E1 EBPL ZFAND5 GPR135

Decreased expression (500):
ABCC3, SIPA1L3, FN1, EHBP1, KYNU, PRKCA, WWOX, CNTNAP3B, MYO1E, KANSL1, ITGB5, BMPR2, PDE8A, FOXP1, PTPRM, ALDH1A1, SYT1, ZNF609, MED13L, RERE, DENND5B, GPATCH8, MRTFA, FAM222B, PTGR1,
NINL, BMPR1B, BRAF, REV3L, AGAP1, PIK3C2A, TFPI, AKT3, BAIAP2L1, ERC2, GPCPD1, IBTK, MUC5B, CHD9, NR3C1, PMEPA1, TRIO, ANK3, ZSWIM6, EGLN1, IGF1R, SMAD3, NCOA2, LRMDA, APP,
BCAS3, LARGE1, PAFAH1B1, ATXN2, LPGAT1, STAT3, GPRC5A, RAP1B, MSI2, SOS1, THSD4, PLEKHA5, DOCK5, PTPRK, PDE10A, FNBP4, NR6A1, COL4A5, HIPK3, ATP2A2, EPHX1, TNFRSF10B, TAOK3, STRN3, AKAP13,
SMAD2, STK38, ATP2B1, STAU2, ACBD3, PDE4B, FILIP1, AVL9, MBOAT7, MTUS1, ARHGAP26, SLC1A5, FAM107B, ARHGEF28, SVIL, MYOF, PHLPP1, NFIA, ANKRD11, TBC1D8, UBASH3B, WWC1, BAZ2B, SLC38A2, LRBA,
CTNNA1, RASAL2, TGFBR2, LITAF, RHPN2, ZSWIM5, RARRES1, UTRN, ABCC2, NECTIN2, NT5C2, NFAT5, FBXL20, AHI1, TLK1, ACYP2, LIMCH1, MORF4L1, NTN4, RARS1, SH3RF1, NCOA1, PATJ, UBC, HM13,
MPRIP, EML4, MEGF8, RBM6, PSD3, APBB2, PUM2, USP9X, MLXIP, TAB2, BRD4, BICRAL, NR2C1, NCOR1, NEDD4, CLIP2, PEX14, MICU1, CPNE8, TACC2, PAPPA, MCPH1, RNF19A, DSCAM, MYO9A,
CYP20A1, PTK2, BICD1, VDAC2, TMEM156, SDCCAG8, PPP6R2, ARL15, TBC1D14, ZNF704, HADHA, GPC6, SFXN5, ICE2, RNF145, CUEDC1, SLC22A3, FGG, PARD3B, ZNF644, SINHCAF, AVEN, SGMS1, CPPED1, DCP1A,
NRAS, PLAUR, VWA8, IP6K2, SEPTIN6, CMTM4, RHOBTB1, SUMF1, PDS5A, RPL8, RSPO3, ZER1, HECTD1, STIM1, PACS1, USP47, HGSNAT, SP3, PDE4D, VPS54, GBE1, ENAH, LTBP1, SEC11A, DPP8,
PRKN, RAP1GAP2, CSNK2A2, NFE2L2, LUC7L, ESYT2, MTA3, APPBP2, CTBP2, HOMER2, SNX27, PDE3A, DOCK9, SRPK2, MAP4K3, KDM2A, GFPT1, SSR1, TP63, GALNT1, MYLK, PHF21A, SMOC1, ETV4, ZFYVE9,
USP36, CNNM1, GRAMD1A, MAVS, RPAP2, BMPR1A, PPARA, SH3D19, GRAMD1B, SLA2, SMOX, TXLNG, ZNRF3, DUSP16, RACK1, TMEM164, MYO1D, BTG1, GNG12, LARP4, TBCA, LPIN2, GAB2, DCAKD, NR1D2,
ZZZ3, UBR3, CLMN, GALNT15, TPT1, DNAJC11, EIF3H, OLA1, NSMCE2, QKI, PIK3C2B, FNDC3B, ITGA3, FAM193A, MAML3, PDLIM5, ATP1B1, CDK19, PHACTR4, CNTN1, DLGAP3, PSMC4, NFX1, FHL2, LPAR1,
CCDC57, RPS24, CYB5B, PLEKHM1, FOXO1, FRAS1, VPS13C, CACNA1D, SMG5, NVL, FBXW11, OSGIN2, COG7, IQCB1, RBMS1, CABLES1, ITSN2, PCSK5, SCN9A, TMEM168, MLPH, PPP1CA, RFX2, LRRC28, PALLD,
MKKS, PLPP1, SPTLC2, FBXO36, TEAD1, PTOV1, UBE2E1, CNPY2, FHIT, MBTD1, KMT2A, STRN, ZMAT4, SMYD3, SCAPER, RAB11FIP3, NPLOC4, ABCA3, SERPINA2, WDFY1, MTHFD1L, ABI2, UBE3C, MYO18A, ASAP2,
PCDHB16, POFUT3, SEL1L3, ALPK1, L2HGDH, CNNM2, CXADR, PDXDC1, CCDC91, DSG2, SNTB2, PKN1, SMURF2, RCOR1, HIP1, MICAL3, PCDH9, KIF3B, GCNT2, LGSN, ZNF33A, MAP2K4, SCAF8, UBE2R2, ILRUN,
TUBD1, MACROD2, CSTPP1, GSR, CREB1, P4HB, ADIPOR2, EWSR1, NDUFS1, NEK7, HERC4, UHMK1, CYP24A1, DENND6A, GLS2, SCN8A, FMNL2, KIAA0319, LSM12, TNPO1, UBE2J2, RAB2A, NBEA, SHANK2, DNMT3A,
ARFGEF1, DENND1B, EFNA5, SCRN1, RPLP0, TMCC1, UBE2G1, WDSUB1, AGFG1, KMT5B, CYRIB, MRPS21, TNFSF15, KATNIP, STK40, RNF121, ZNF592, SMARCB1, ZDHHC17, GOLM2, FLVCR1, SUMO1, IL17RA, EPS15, NONO,
SNX29, LAMC1, RHOA, GNB5, PRPF3, POLR2A, DDB2, MIDEAS, CEP85L, ANP32B, ATXN7, COG5, TTC39B, LARP4B, FUT8, MAGI3, TMEM165, HEATR5B, MRNIP, CD63, TMEM41B, ABHD12, DRC8, HSD17B14, ZNF207,
TENT2, SLC9A7, AP2B1, NRSN2, CTPS2, TTC7A, CAMK2G, ARHGEF12, CRLF3, FERMT1, WDPCP, LGALS8, NUAK1, RNF43, NAPEPLD, KIF16B, GOSR1, CACNG8, HNF1A, VEZT, NSD2, TANK, TANC2, VPS35L, FKBP15,
SNAP25, TRA2A, TXNDC11, SYT17, ATOSA, UBAP2, SMG6, TSC22D1, PI4KA, MSRA, MAST4, MECP2, MAPKAP1, GPATCH2, LCORL, PARD3, CREM, SLC35B4, CLASRP, RAB22A, HDGFL3, BCAS4, TSC2, PLA2G4A, WAC,
SHTN1, CD46, NSUN6, METTL16, NEMF, EIF4B, YWHAZ, SSH2, CDK5RAP1, ARHGAP12, TULP4, PRKD1, DENND5A, BAZ1B, FOCAD, ADGRE5, CYP4F11, BCLAF1, MOSMO, GDNF, DMWD, CDC27, PNN, KMT2C, CACNA2D1

Gene list: A549_NVP-BSK805 2HCl_10nM_24h
NVP-BSK805 2HCl 10nM perturbation in A549 cell line at 24h timepoint (Sci-Plex)
